Gene list: KUC103424N
Species: Homo sapiens
Database: Enrichr library LINCS L1000 Chem Pert Consensus Sigs
Set type: genes differentially expressed after treatment with a drug or compound
Resource: https://maayanlab.cloud/sigcom-lincs/#/Download

Up-regulated or higher (244):
ABAT, ACKR3, ADAMTS3, ADGRG6, ANO3, ANXA3, ARG2, ARHGAP6, ARMCX1, ARPC3, ARPP19, ATP1B3, ATP8A1, AURKA, AUTS2, AVPI1, BAG2, BASP1, BATF, BCAT1, BMP2, C1QA, C1QB, C3AR1, CALCA,
CALCB, CAP2, CAPN6, CCDC86, CCL18, CCNE2, CD72, CD8A, CDA, CDC20, CDK4, CDV3, CEBPD, CELF2, CHEK1, CHN2, CHPT1, CHST11, CLGN, CLIC3, COA3, COCH, COL4A5, CRELD2, CRYAB,
CTBS, CTSC, CXCL13, CXCL9, CYB5R2, DDIT3, DEPTOR, DIP2C, DMXL2, DNMT3B, DTL, ELOVL1, ENPP2, EPB41L3, EPB41L4B, ETS2, FAM120A, FAR2, FBXO11, FOXE1, GALNT7, GATA6, GLS, GNA13, GNAS,
GNG5, GPER1, GPR37, GPR88, GPRC5A, GPX3, GRK5, GSDME, GSTM3, GUCY1A1, GYG1, GZMB, HACD1, HDDC2, HDGFL3, HILPDA, HMGB2, HMGN5, HOXC6, IGF2BP3, IL13RA2, IL33R, INTS6, ITGAV, ITGB4,
ITM2B, JADE3, KCNK12, KIF5B, KLHL23, LAMB1, LCP1, LGALS3BP, LGALS8, LITAF, LMO3, LMO4, LPL, LRRC8D, MAGEA1, MAGEA12, MAGEA3, MAGEA6, MATN2, MBP, MCOLN1, MCTP1, MEAK7, MICALL1, MINDY1,
MORC2, MRPL24, MYO5C, MYRF, NDUFB2, NEFH, NKX2-2, NMNAT2, NUTF2, OBSL1, ODAM, OLFML2A, OSBPL1A, PACSIN2, PAX6, PCDH9, PCP4, PDE3B, PDE4A, PDGFC, PDIA3, PEBP1, PGC, PITX2, PLAAT3,
PLBD1, PLD3, PLEKHJ1, PLOD2, PLP1, PLTP, PNMA8A, POLR2I, PPIB, PPM1H, PRELID3A, PRRG1, PSD3, PYCR1, QPRT, RAB20, RAB40B, RAD23B, RB1, RBPJ, RCBTB2, REEP1, REG3A, RELB, RET,
RHOBTB3, RIOX2, RPRD2, RPS27L, RRAGD, S100A10, S100P, SAMSN1, SAP30, SCARB2, SCG5, SCO2, SCRG1, SCRN1, SELENOP, SENP6, SFTPA2, SFTPB, SH3TC1, SIDT2, SLA, SLC27A6, SLC38A1, SLC75A1, SLC7A5,
SMAD3, SMC1A, SMPDL3A, SNX24, SRM, SRSF11, SSBP2, SST, ST3GAL5, STAB1, STARD13, STC2, STK26, SV2C, TAC1, TCIRG1, TENM3, TENT5C, TESC, TIMM9, TM9SF3, TMEM258, TP53BP1, TPD52, TPD52L1,
TRAF5, TRIM36, TRPS1, TSEN2, TSPAN13, TSPAN4, TSPAN8, TUSC3, TXNIP, UAP1L1, UGT2B17, VEGFA, VLDLR, VPS28, WIPF1, XPOT, ZHX2, ZIC1, ZNF589

Down-regulated or lower (249):
CST6 SERPINA5 SPRY1 SERPINF1 FOSB S100A9 CTNNB1 PDE4B EPS8 CD36 WDR7 CES2 AKR1B1 PKIG SLC1A1 GOLGA4 CXCL8 QPCT KRT6A HMG20B AGTR1 HMOX1 STARD7 GABRP MMP13
TCF4 AREG YPEL5 RCAN1 NNMT CAST PCK1 MT1G PLAT LAMA4 NRGN HSD11B1 TSPAN1 LTB SOX17 IL7R CA12 GNG11 EPHX1 MFSD12 SELL NEO1 MT1M CD44 FOSL1
SLPI CSTA ZNF264 NR4A1 MAOB FBLN5 WFDC2 TNFAIP2 BBOX1 S100A8 AKR1C3 FSD1 SPARC NPTX2 S100A2 NXT2 AEBP1 IL6R MPZL2 ANPEP GSTA1 TNC EDN3 SERPINE2 DIPK1A
MT1E MMP7 FZD10 DLD ASPH TUBB2A SFRP1 CILP FBLN1 FABP4 APOM NDRG2 TRIB2 CP TFPI EGR1 NQO2 NQO1 EIF5 AKR1C2 ITM2C TMEM204 SLC44A4 CNN3 RAI14
SLC1A3 KDM5D SPON1 GPX1 MOAP1 CRABP2 CCR2 PLG CRYM HDAC6 SLC30A1 KCNN4 CEACAM1 SERPINB3 PFKM KRT13 CDK14 TBC1D4 LY6D CLDN10 CYB5A SCD RGCC PSIP1 CCL2
KRT6B EAF2 EMP1 KRT5 ECI2 NT5E C3 CYP4A11 IDH1 GCLM PI3 TNFSF10 TGFBI RPS4Y1 DPYS FOLR1 SPRED2 HBB GDF15 COL6A3 GYPC SORBS2 SLC15A2 PPL PRKD3
PPP2R3C CYP4B1 ACVR1B KRT7 TXN ACOX2 AQP3 TACSTD2 PUF60 HOPX ZDHHC13 RAB11FIP1 ALAS2 GAS1 FCGBP COX7A1 ST6GAL1 LMO2 NDNF AQP1 CX3CR1 ZNF586 EYA2 SCGB2A1 MT1H
PALMD SCGB1D2 MCL1 EIF1AY HLA-DOB FGB HMGCS2 S100A7 ECM2 FMO3 EGR3 CRYBG1 SLC47A1 AKR1C1 JUNB MT1X CSRP2 MALL EPHB6 SRGAP3 PTPRK MDFIC ASRGL1 DHRS3 TP63
MT1F CXADR WDTC1 IER3 IER2 CSGALNACT1 PCOLCE STK17A TCTA PDZK1IP1 CLDN8 KIAA0040 RIPK4 RAB5IF AK4 GMPR CHI3L1 ITIH3 BHMT KRT15 ERAP1 ATF3 BTG3 THEM6 GPATCH8
CCN2 ARID1A KRT17 PLPP1 LBH AHSP INHBA COG4 SCGB2A2 HMGCS1 GAL KRT14 SUV39H1 CA2 SPRY4 PLPP3 CDH2 CXCL1 IL20RA SPINK5 PDLIM3 BAZ1A MREG EMX2
